Gene list: GSE172189 0 V 1 VENETOCLAX HUMAN
Species: Homo sapiens
Database: Enrichr library RummaGEO DrugPerturbations 2025
Study: GSE172189
Set type: genes differentially expressed after treatment with a drug or compound
Resource: https://rummageo.com/

Up-regulated or higher (1299):
AAAS, ABCB10, ABCE1, ABHD12, ACAA2, ACACB, ACOD1, ACOT9, ACOX3, ACP3, ACSM4, ACTG1, ACTN1, ACY1, ADAM15, ADCY8, ADCY9, ADD2, ADGRE5, ADGRG6, ADI1, ADORA3, ADPGK, AEBP1, AFG3L2,
AGAP9, AGFG2, AGPAT3, AGTRAP, AHRR, AIFM2, AK2, AKIRIN1, AKR7A2, AKT1, ALDH3B1, ALKBH4, ALOX5AP, AMIGO1, ANAPC4, ANKEF1, ANKHD1, ANKLE1, ANKRD18B, ANKRD22, ANKRD52, ANKRD55, ANKRD9, ANLN, ANO6,
ANTXR1, ANXA6, AOC1, AP1S1, AP2M1, AP4B1, APAF1, APBA1, APEH, APLP2, APMAP, APOBEC3B, APOC2, ARCN1, ARFGEF2, ARHGAP1, ARHGAP24, ARHGAP32, ARHGAP4, ARHGAP9, ARHGDIB, ARHGEF10L, ARHGEF11, ARHGEF2, ARHGEF39,
ARMCX3, ARMCX5, ARMCX6, ARPC1A, ARPC1B, ARPC4-TTLL3, ARR3, ARSD, ASB1, ASB8, ASCC2, ASIC1, ASRGL1, ASXL2, ATF7, ATM, ATOX1, ATP11A, ATP5F1A, ATP5F1B, ATP5MC2, ATP5ME, ATP5MF, ATP5MF-PTCD1, ATP6V0B,
ATP6V0D1, ATP6V0E2, ATP6V1F, ATP8B3, ATRN, ATXN7L1, AURKA, AVPR2, AZIN2, AZU1, B3GNT7, B4GALNT1, BABAM1, BACE1, BAK1, BARX1, BASP1, BAZ2A, BBOX1, BBS4, BCAN, BCL2, BCL2L2, BCL7C, BCL9,
BCOR, BDH1, BEX3, BFAR, BHLHE41, BID, BLOC1S1, BLVRA, BMAL2, BMPR1A, BORCS5, BPNT1, BTBD6, BUB3, C11orf24, C2CD5, C2orf81, C3AR1, C3orf70, C4orf46, CACNA2D4, CALR, CALU, CAND2, CANX,
CAP1, CARD9, CASP1, CBFB, CBL, CBR1, CBX1, CCDC134, CCDC149, CCDC34, CCDC88B, CCL2, CCL23, CCL5, CCND1, CCR1, CCR2, CD163L1, CD180, CD19, CD1D, CD1E, CD2BP2, CD300C, CD33,
CD4, CD63, CD68, CD86, CDC42EP3, CDC42SE1, CDC45, CDHR1, CDK2, CDK20, CDK4, CDON, CDX2, CEBPE, CELSR1, CENPB, CENPI, CENPM, CENPN, CENPS-CORT, CENPU, CEP164, CEP192, CES1, CES2,
CFAP97, CGREF1, CHCHD3, CHD7, CHID1, CHML, CHST4, CIAO2B, CIDEB, CISD3, CLCN3, CLEC12A, CLEC12B, CLEC1B, CLEC5A, CLIC1, CLINT1, CLMN, CLSTN1, CLTCL1, CMAS, CNDP2, CNOT1, CNOT8, CNOT9,
CNPY2, COCH, COL23A1, COL9A2, COMMD4, COPG1, COPS6, COPZ1, CORIN, CORO2A, COTL1, COX5A, CPED1, CPPED1, CPQ, CPSF4, CR1, CREBL2, CRTAP, CRYBG3, CS, CSF1R, CSNK1G1, CSNK2A2, CSPG5,
CST3, CST7, CSTA, CTPS2, CTRL, CTSA, CTSG, CTSZ, CTTNBP2NL, CXCR2, CXXC1, CYBB, CYBRD1, CYREN, CYTH4, DACH1, DAD1, DAGLA, DAND5, DAPP1, DAZAP2, DCAF8L1, DCANP1, DCTD, DCTN2,
DCTN3, DCTN4, DCUN1D3, DCUN1D4, DDIAS, DDOST, DDRGK1, DDX11, DDX19B, DDX24, DECR2, DEFA1, DEFA3, DEFA4, DEFB1, DEGS1, DELE1, DEPP1, DERA, DESI2, DGAT2, DGKG, DHRS4L2, DIAPH2, DIXDC1,
DLGAP3, DLX1, DNAAF9, DNAJA3, DNAJC14, DNAJC5, DNPEP, DNTTIP1, DOCK8, DOK2, DOK3, DOP1B, DPCD, DPEP2, DPP3, DPY19L1, DPY19L2, DPYSL2, DRC4, DTD1, DTX4, DYNC2H1, DZIP1, DZIP1L, EBF3,
ECE1, ECHDC2, ECHS1, EDARADD, EEF1AKMT3, EFCAB14, EFHD2, EIF3C, EIF3I, EIF3K, EIF3L, EIF4B, EIF4EBP3, EIF5A2, ELANE, ELF4, ELK4, ELOVL1, ELOVL2, EMB, EMC1, EMILIN2, ENAH, ENDOU, ENOSF1,
ENOX2, EPB41L3, ERGIC2, ERLIN1, ERP29, ESPL1, ESRRA, ESS2, ETV4, ETV5, EXOC3, EXPH5, F13A1, F8, FAH, FAM234B, FAM241B, FAM50B, FAM89A, FASTKD5, FAT1, FAT2, FAXDC2, FBN1, FBP1,
FCAMR, FCAR, FCER2, FCGR2B, FCGR2C, FERMT1, FGD4, FGFRL1, FGL2, FIBCD1, FKBP9, FMN1, FNIP2, FOXP2, FRAS1, FRG1, FRRS1, FSTL1, FUCA2, FUT7, FZD9, GAB2, GABPB2, GALNT10, GALNT15,
GALNT6, GAREM2, GAS7, GATB, GBA1, GCNT1, GDA, GEMIN5, GFI1, GGA2, GHITM, GIMAP4, GIMAP5, GJA3, GLB1, GLIPR1, GLRX, GLYAT, GLYR1, GM2A, GMIP, GNAZ, GNB2, GNE, GNPDA1,
GNS, GOLM1, GPCPD1, GPD2, GPR132, GPR141, GPR183, GPR68, GPX1, GRAMD1B, GRAMD4, GRIN2D, GRPEL2, GRSF1, GSAP, GSN, GSPT2, GSR, GSTK1, GSTM4, GSTO1, GTF2H1, GTF2IRD1, GTF3C5, GTSF1,
GUCY1A2, GUSB, GXYLT2, GZMH, H4C15, HADHA, HAL, HAND2, HARS1, HCK, HCLS1, HDAC1, HDAC3, HEATR4, HEBP1, HEXA, HID1, HIP1, HIPK2, HIPK3, HIRA, HMGB2, HMMR, HMOX2, HNF4G,
HNMT, HOMER2, HOMER3, HOXA11, HOXA13, HOXA4, HOXA6, HOXA7, HOXD13, HPDL, HPS5, HPSE, HRH2, HSBP1L1, HSD17B11, HSPA4L, HSPG2, HTATIP2, HUNK, HYI, ICOSLG, IFI27L2, IFNGR2, IFT56, IGF1R,
IGF2BP1, IGF2BP3, IGF2R, IGSF10, IGSF3, IKBKE, IL10RB, IL13RA1, IL17RA, IL1RAP, IL1RN, IL23R, IMPA2, IMPDH1, IMPDH2, INAVA, INPP4A, INPP5J, INPPL1, INSR, IPCEF1, IPO4, IPO8, IQCE, IQGAP1,
IRAK1, IRF8, IRX3, IRX5, ISL2, ITGA2, ITGB2, JADE1, JAG1, JAML, JAZF1, JPH1, KBTBD11, KBTBD2, KCNAB2, KCNE3, KCNG2, KCNH4, KCNN2, KCNQ3, KCTD1, KIAA0930, KIF1C, KLF11, KLHDC10,
KLHL13, KLHL42, KLHL8, KLRC3, KLRC4-KLRK1, KMT2E, LAIR1, LAMB1, LAMP5, LAMTOR3, LAPTM5, LARP1, LARS1, LDHB, LDHD, LDLRAD3, LEF1, LETM1, LGALS3, LGALS9, LGR4, LILRB1, LILRB4, LIMA1, LIMK1,
LIN7A, LMAN1, LMAN2, LMO4, LOC112694756, LPL, LPO, LPP, LRBA, LRIG3, LRP3, LRP6, LRP8, LRRC20, LRRC34, LRRC37A3, LRRC8C, LSM11, LTB4R, LTB4R2, LTBR, LUC7L2, LY86, LYPD8, LYSMD1,
LYZ, MAEA, MAGEB2, MAGED1, MAN2B2, MANSC1, MAP3K20, MAP3K21, MAP6D1, MAPDA, MARCHF1, MARVELD1, MBD4, MBTPS1, MCAT, MCEMP1, MCM3AP, MCM7, MCMBP, MCOLN2, MCUB, MDFIC, MEF2D, METTL4, MEX3A,
MFAP3, MFN2, MFSD1, MGA, MGAT4A, MGMT, MGST1, MGST2, MICOS10, MIMS1, MINDY4, MISFA, MKRN1, MMP2, MND1, MNDA, MOB3A, MOB3C, MOCS2, MON1B, MPEG1, MPO, MPPE1, MPZ, MRC2,
MRPL11, MRPL17, MRPL40, MRPL49, MRPS30, MRPS33, MRPS34, MS4A3, MSRB1, MSRB3, MTARC1, MTCL2, MTG2, MTIF2, MTSS2, MTURN, MTX1, MUC19, MXI1, MYBL2, MYG1, MYH10, MYH9, MYL12A, MYL6B,
MYO10, MYO1G, MYO7A, MYOF, NAAA, NABP2, NAGA, NAGPA, NBPF8, NCALD, NCAPD2, NCAPG, NCF4, NCK2, NCKAP1L, NCKIPSD, NCR3LG1, NCS1, NDUFA2, NDUFA6, NDUFB10, NDUFB8, NDUFV1, NEFH, NEIL3,
NEK4, NEMP1, NEO1, NFAM1, NFIA, NFYC, NHSL1, NINJ1, NIPSNAP1, NIT2, NKX6-1, NLRC4, NLRP3, NME3, NME8, NMRAL1, NOB1, NOC2L, NOMO1, NOMO2, NOMO3, NOTCH2, NOVA1, NPM3, NQO1,
NR2C2AP, NR2F2, NRGN, NRN1, NSD1, NSD2, NSUN5, NT5C3B, NT5DC2, NUDT12, NUDT6, NUDT7, NUP205, NXF3, NXT2, OCIAD2, OGDHL, OGFRL1, OGG1, OLIG2, OR2B11, OR52K2, OR6A2, ORAI2, ORC5,
ORMDL2, OSBPL5, OTUD4, OTX1, OXCT1, OXCT2, P2RY2, P2RY6, P4HB, P4HTM, PABIR2, PABPC4L, PALM2AKAP2, PARL, PARP8, PARVB, PARVG, PAX9, PBK, PCBD1, PCBP2, PCDHB16, PCDHGA11, PCDHGC3, PCGF2,
PCNT, PDAP1, PDCD11, PDE1B, PDE3B, PDE6H, PDIA4, PDLIM1, PDZD7, PDZD8, PECR, PELI3, PENK, PERP, PFDN1, PFKM, PFN2, PGAM4, PGAP1, PGM1, PGM2, PGRMC1, PHB2, PHGDH, PIK3AP1,
PILRA, PIP4K2C, PIP5K1A, PIR, PITX1, PKDREJ, PKM, PKMYT1, PKP2, PLA2G7, PLAGL2, PLBD2, PLCXD2, PLEKHB2, PLK1, PLOD1, PLOD3, PLPPR2, PLPPR3, PLRG1, PM20D1, PNMA6A, POGLUT3, POLA2, POLD2,
POLD3, POLE4, POLK, POLR2C, POLR2J, POLR3B, PON2, POP5, POP7, PPARA, PPARGC1B, PPIC, PPIE, PPM1G, PPM1H, PPP1R12A, PPP1R1A, PPP1R3B, PPP4R1, PRAME, PRC1, PRDM5, PRDM6, PRELID1, PRELID2,
PREX1, PRG2, PRICKLE1, PRIM1, PRKCA, PRKCD, PRKCSH, PRLR, PRMT5, PRMT9, PROCR, PROS1, PRR13, PRRG1, PRRG4, PRRT4, PRSS12, PRTG, PRTN3, PRUNE2, PRXL2C, PSMB10, PSMB4, PSMC2, PSMC3,
PSMC3IP, PSMD13, PSME2, PSMG2, PSRC1, PSTPIP1, PTCD1, PTCH1, PTGES3, PTGFRN, PTGR1, PTK2B, PTPN3, PTPN6, PTPRB, PTPRJ, PTX4, PXK, PYCARD, PYGO1, PYM1, QARS1, QNG1, QPRT, QSOX1,
RAB27A, RAB31, RAB35, RAB3C, RAB3D, RAB5B, RAB5IF, RAB7B, RAB9B, RALGAPA2, RASSF3, RASSF4, RBBP8, RBL2, RBM10, RBM23, RBM27, RBM47, RBMXL1, RBPJ, RCAN3, RCBTB2, RCCD1, RCOR1, REEP5,
RELL1, REPIN1, RET, RGS12, RGS19, RHEX, RHOBTB2, RHOU, RHOXF2, RHOXF2B, RIBC2, RILPL2, RINL, RIOX1, RITA1, RNASE2, RNASE3, RNASE6, RNASEH1, RNASEL, RNF157, RNF175, RNF207, RNF24, RNF4,
RNF41, RNLS, RNPEP, ROBO1, RPL39L, RPL4, RPP25, RPS3A, RPS6KA1, RRM2, RTCA, RTL6, RUNX2, RWDD2B, RWDD4, RXFP1, RXRA, S100A4, S100A6, S100A9, SACK1H, SAMD10, SAMHD1, SAR1A, SASH1,
SCML1, SCPEP1, SDC2, SDHAF3, SDHB, SDHD, SEC11A, SEC23B, SEL1L3, SELENON, SEMA4A, SENP1, SEPTIN11, SEPTIN3, SERINC2, SERPINA1, SERPINB10, SERPINB2, SERPINB8, SETD7, SEZ6L2, SFMBT2, SFT2D1, SFXN3, SGCB,
SH2D4A, SH3D19, SH3KBP1, SHC1, SHC3, SHCBP1, SHOX2, SHTN1, SIGLEC7, SIGLEC9, SIMC1, SIRAL2, SIRPA, SIRPB1, SIRPB2, SIRPD, SKOR1, SLBP, SLC12A9, SLC14A2, SLC15A3, SLC16A5, SLC16A6, SLC16A9, SLC22A15,
SLC22A4, SLC23A1, SLC25A1, SLC25A13, SLC25A19, SLC25A24, SLC25A37, SLC25A43, SLC25A5, SLC27A3, SLC28A3, SLC2A4RG, SLC2A5, SLC2A9, SLC35A2, SLC35B4, SLC35G1, SLC36A1, SLC39A6, SLC46A1, SLC61A1, SLC66A2, SLC71A2, SLC7A2, SLC7A7,
SLC7A8, SLC8B1, SLFN12, SLFN13, SLPI, SMAD1, SMARCC2, SMIM10, SMIM3, SMIM30, SMIM44, SNRPN, SNTB1, SNX27, SORL1, SP140, SPATC1L, SPCS3, SPDYE16, SPDYE2, SPI1, SPIN3, SPINT1, SPRED2, SQOR,
SRFBP1, SRGN, SRPRA, SRPX, SRRT, SSH3, SSR2, SSR3, ST14, ST3GAL3, ST3GAL4, STAC3, STAG2, STARD13, STAT6, STBD1, STEAP3, STOX2, STPG1, STS, STT3A, STUB1, STX18, STX2, STXBP5L,
STXBP6, SUCNR1, SUOX, SVEP1, SVIL, SYAP1, SYCP2L, SYNE3, SYNPO2, TACC3, TAF12, TAF5L, TAF6, TASL, TBC1D30, TBC1D9B, TBK1, TBXAS1, TCEAL1, TCEAL4, TCEAL6, TCERG1, TCOF1, TDRD7, TESMIN,
TEX15, TFCP2, TFR2, TGM5, TGOLN2, THEMIS2, THOC5, THRA, THUMPD3, TICRR, TIFAB, TIMELESS, TIMMDC1, TIMP1, TLDC2, TLR2, TLR4, TM9SF1, TMBIM6, TMCO4, TMCO6, TMED9, TMEM106C, TMEM128, TMEM131L,
TMEM140, TMEM14A, TMEM154, TMEM192, TMEM216, TMEM231, TMEM43, TMEM52B, TMEM63C, TMEM9, TMEM9B, TMIGD3, TMPPE, TMSB4X, TMUB1, TNF, TNFAIP8, TNFAIP8L2-SCNM1, TNFRSF1B, TNIP1, TNPO2, TNPO3, TNRC6A, TOE1, TOM1L1,
TOP1MT, TOR3A, TOX4, TPBG, TPCN1, TPM1, TPRG1, TRAF7, TRAP1, TRAPPC11, TRERF1, TREX1, TRIB2, TRIM21, TRIM35, TRIM56, TRIP10, TRIP6, TRMT2A, TRMU, TRPM2, TRPV5, TRPV6, TRRAP, TRUB1,
TSC22D4, TSFM, TSG101, TSPO, TTC1, TTC38, TTC7A, TTI1, TTPAL, TUSC2, TWF2, TXN2, TXNRD1, TYROBP, UBA1, UBE2C, UBE3C, UBLCP1, UBXN8, UEVLD, UGGT1, UGT8, UHMK1, UNC13B, UNC93B1,
UPK3A, UQCRC1, UQCRH, UQCRQ, USP18, USP44, USP46, USP48, VAPA, VAT1L, VAV2, VCAN, VDR, VIT, VLDLR, VPS37C, VPS4B, VSIG2, WASF3, WBP11, WDFY3, WDR1, WDR17, WDR35, WDR54,
WDR55, WNT6, WNT7B, WWC1, XK, XPO6, XYLB, YDJC, YWHAH, ZBTB38, ZBTB39, ZBTB7B, ZC3HC1, ZDHHC2, ZDHHC23, ZDHHC5, ZDHHC7, ZFHX3, ZFP92, ZKSCAN1, ZMAT2, ZNF114, ZNF185, ZNF200, ZNF212,
ZNF214, ZNF215, ZNF217, ZNF24, ZNF282, ZNF3, ZNF311, ZNF367, ZNF384, ZNF398, ZNF438, ZNF503, ZNF516, ZNF518A, ZNF518B, ZNF641, ZNF668, ZNF740, ZNF746, ZNF777, ZNF789, ZSCAN20, ZSCAN25, ZWINT

Down-regulated or lower (600):
LGR5, YPEL5, MZB1, OAT, PCDHB3, EFCAB8, SYTL2, SCN9A, KIF26A, ADAMTS6, ARHGEF5, ALOX12B, MAF, ZNF823, GALNT14, RBPMS2, RPS4Y2, EXOC3L2, TCF7L2, OR2A7, WFS1, LUC7L3, IFIT2, SLC22A17, TBC1D4,
ZNF853, DAB2IP, RAPGEF5, ROBO4, ZG16B, SLC23A1, ADAM19, ARHGAP42, DIPK1B, LOC102724023, ATP13A4, PGLYRP2, ADGRG3, RNF217, ZNF99, C1QTNF5, ARHGEF35, CDC42BPG, RPS20, ANKDD1A, APOE, PCDHA6, MUC4, SLC17A5, GRK5,
TP53, HAPLN3, CRHR2, OR2AK2, NTNG2, RPS4Y1, ZNF358, FXYD2, TYW2, KCNIP1, LYRM9, KCTD19, CACNA1C, UNCX, FSCN1, FOXO3, PEG3, RGPD5, IGFBP2, FAM240B, SCAND3, CLDN14, PRX, AUTS2, PRCD,
GYPB, FAM194C, OR2A1, CRYBA2, PLXNA4, GRID2, NPRL3, ZDHHC8, B4GALT4, NID2, ZIM2, DNAH10, ANKRD10, SBK3, ENTHD1, BLK, C19orf18, MAGED4, DNAAF3, CXCL10, BOD1L2, ZNF835, SYT6, GYPE, NECTIN3,
ITGAV, H3C7, CCM2L, PRKCZ, POTEC, SAXO2, PADI4, USP17L15, MAP3K15, TMEM217B, UNC13C, SOSTDC1, ADAMTS10, CEMIP2, CLDN9, CCDC62, LDB2, ARHGEF16, HR, ETFRF1, STK32B, KCNQ1, LCK, SMIM44, LTBP3,
CDKN1C, ZNF560, RTN4RL1, SLC24A3, NLRP2, SHD, IFFO2, PCDHA8, CABYR, ECHDC3, PCDHA2, APOC4, PROX1, DLX3, MEGF6, PIEZO2, SCN3A, SMAD6, TBXA2R, NUTM2F, IGF2BP2, DISP1, RNF112, FOXR1, PPDPF,
ZNF469, SLC60A2, TRAT1, CPNE3, SH3RF1, SLC37A3, IGSF11, LYNX1-SLURP2, ZSCAN1, TEKT4, LATS2, GPX7, TSC22D1, GLYATL2, TRPS1, GMPR, PCDH8, ZNF347, HIP1R, WIPF3, HHEX, GREB1, MSL3B, EMC2, STARD8,
RASGRF2, NLGN2, ZFAT, EXO5, CD69, SOX4, IGSF9B, DOCK9, PLXNA2, FLT1, KYAT1, SWT1, ZNF433, SLC25A25, AHNAK2, ENY2, B3GALT1, FEV, ZNF502, SEZ6L, SPTAN1, MPG, ZFY, ZBTB25, CD200R1,
SHH, NPIPA8, C9orf43, SLC5A9, SEMA7A, OSBP2, GALNT18, ISYNA1, BMP6, SNX9, NRTN, ZXDA, PCDHA3, CNTN1, MAP3K14, PPP1R14A, RD3L, ARHGAP21, GCNT4, TEX48, TPT1, MFAP3L, PPP1R13B, NCR1, NMT2,
SPAG6, HYPK, SRSF5, CACNA1H, PCDHB2, ABTB3, CA13, PSD2, CYP26C1, STYXL2, LRRC32, SYT3, HMGCS1, AP4S1, ABCG1, CREBRF, HRNR, METTL21C, HOXB2, ADGRG1, C4orf50, ENPP3, ARC, SLC47A1, MN1,
H1-5, KIN, TRIO, FAM171B, KLK2, CD44, RBMY1J, JPH3, CTNS, CIROP, SLC44A5, TNS3, GGT5, MTHFD1L, AKR1E2, AGR2, MAPKBP1, BAALC, SIGLEC12, THBD, GP9, DLGAP3, PDE8B, HBQ1, GPSM1,
COL22A1, FREM3, GIMAP7, SLC12A7, GLI2, EEIG1, HMGA2, CD28, SCG5, CXCL17, RADIL, DIO2, ZC3H12C, CSN1S1, TRPA1, TEK, LONP1, DMRTA1, CASKIN2, ZBTB32, MFAP2, OR2W3, ITGA3, KANK3, XIRP2,
H2AJ, RAMP1, GIPC3, IFIT1B, CRIM1, ZNF596, STARD5, KLHL28, JCHAIN, PKMYT1, NLRP7, SOCS3, TTC32, ZSCAN18, FGFR1, ERFE, TDRD9, MACROH2A2, ICOS, RNF39, PGAP4, BCAS3, ABCB1, ARG2, MBNL2,
MYO1D, ZNF208, LMTK1, ARHGAP28, CLVS1, TUNAR, EHD3, CYTL1, ZNF57, CARD11, CCDC92, SPACA6, JMY, MEX3B, KAZN, TPSAB1, ZGLP1, TLX2, SLC25A45, IFITM3, RNF19A, FOXE1, H2BC14, HECA, TBPL1,
TNR, PLEKHG5, FOXO1, UPK1B, FAM221A, DDX3Y, CTSF, GAD1, CERS4, RALGAPA1, FXR2, MAST4, UGT2A3, LRFN2, S100Z, PCDHB4, SAT2, WIF1, APOL4, LRRC43, SPDYC, H2BC9, CLIP4, CXorf58, CLEC9A,
SLC34A3, DUXB, GRAMD2A, DYRK3, RAMACL, CTHRC1, ZIK1, SPOCK3, ABHD17B, MISP3, PROKR1, TOM1L2, AIF1L, RGPD6, PARD3, TTLL10, GRIK5, MDGA1, HBA1, SMIM34, ZAP70, OR2G2, OR2L13, WWC3, HSD17B8,
CABCOCO1, OR1L8, TNFRSF18, PRKN, GOLGA8S, DYSF, NHERF1, GUCY1A1, NKAIN2, SMOX, HAVCR2, FAM20A, CHRFAM7A, OR2L8, SHBG, SH3RF3, AGAP1, RAB34, CTNNA1, PER1, MDFI, ZNF681, MAP3K7CL, DLK1, ESR1,
SCGB3A2, CFAP46, TCF15, ERFL, TPST2, SESN1, DNAJC1, HTR1F, VAMP2, CD7, MAN1A1, DAPK2, SOX13, ADGRL1, P2RX1, XPNPEP2, RRAGB, ZNF683, PKDCC, TJP3, CASTOR1, IL3RA, SETBP1, LOXL1, DYTN,
HPSE2, ABCB11, CHRM2, NLGN1, TNFRSF4, METAP1, ATG10, PPP2R3B, KLC4, CTAGE8, TMEM217, DPP10, TPSB2, TNFRSF25, PCCA, S100A10, KLHL33, ATP8A1, INPP5K, SOCS2, C12orf42, EXD3, ADAM20, SLC5A10, CUX2,
ZBTB10, TNNI2, ITPR2, TMEM255B, ROBO2, HLA-DRB3, SLC7A3, SLC5A5, CNFN, FAM24B, COBLL1, MUC20, ZNF879, MYRFL, SAMD14, C6orf132, FAM170B, PLPP5, LGALS4, GKN1, NODAL, LRRC8E, TM4SF1, TEAD2, TSPAN13,
UNC5C, YPEL3, ANOS1, FLG, PDPK1, PTPRN2, ZDHHC1, DGAT1, CHD6, NPBWR1, EXT1, SPAM1, PIWIL3, BPHL, H2AC14, DMTN, CAMK1D, TXNDC16, GABRR2, ZNF732, XG, HOXB3, ZNF493, TDRD15, OR13D1,
DMGDH, STAB1, USP6, RAB39B, NTRK1, CUZD1, NETO1, BHLHE40, PEMT, CHAC1, NMRK2, ERLN, NFAT5, ANXA2R, DNAH3, ADAMTS3, RD3, AGPAT4, TRAPPC6A, RARRES2, COL2A1, ACKR3, GPR142, CAPN14, DYNC2I1,
RNF224, H2BC4, ZNF880, SPRY1, YBX2, ETNK2, FOXO3B, CA3, CABLES1, COL5A1, APLF, KCNMB3, SOD2, GUCY1B1, DCAF5, ZNF878, PJVK, FIGNL2, SNPH, MYO15B, SLC26A7, PROM2, STARD10, CEP112, TMSB4Y,
HEYL, SDK1, AMOTL2, PTP4A3, GPC6, MIER2, RBMY1B, EFNA1, ATP9A, MROH9, TFPI, CTXN1, ALPK3, ITGA6, PRRT1, NBPF4, ARHGAP22, HLA-DQB2, TNNI3, DUSP15, MFGE8, TMCC2, SLC40A1, CDH19, GPA33
